Organism: Homo sapiens
Source: Harmonizome dataset LINCS L1000 CMAP Signatures of Differentially Expressed Genes for Small Molecules
Set type: small molecule perturbation
Association: gene-small molecule associations by differential expression of gene following small molecule perturbation
Measurement: gene expression by L1000 assay

Increased expression (151):
1060P11.3, ACSL1, ADM, APBB2, APLP2, APOD, AQP9, ARG2, ARPP19, ARPP21, ASAH1, ATF3, ATP6V0B, ATP6V0E2, BCL2A1, CAPG, CCL18, CCL19, CCL20, CCN1, CD14, CD1E, CD48, CD52, CD79A,
CD9, CDC42, CDK5R1, CDKN1C, CHI3L1, CHRDL1, CLDN5, CLU, COASY, COCH, COL1A1, COL6A1, COL6A2, CPE, CRYAB, CST3, CTSB, CTSH, CTSL, CTTN, CXCL8, CYBB, CYP51A1, EGR1, EML3,
EMP3, ENC1, ENO2, ENPP2, FABP4, FN1, FOS, FOSB, G0S2, GADD45A, GADD45B, GLUL, GM2A, GPM6A, GPRC5B, GPX3, GRB14, H1-2, H2AC8, H2BC21, H2BC5, H2BC7, H2BC8, H3C10, HACD3,
HCAR3, HMGCS1, HMOX1, HNRNPL, HOMER1, IDS, IFI30, IGFBP3, IL1RN, IL7R, JUN, KLF2, KLF6, KLHL24, KLK10, KLK11, KRT14, KRT16, KRT17, KRT23, KRT6A, LCN2, LGALS1, LGALS3, LPL,
LRP12, LTBP3, MAFB, MCOLN1, METRN, MME, MMP9, NELL2, NMU, NPL, NR4A3, NRN1, PCDH9, PDE8B, PDP1, PHACTR1, PI3, PMAIP1, PMP22, PRNP, PRR7, PSAP, RAD23B, RRAGD, SC5D,
SCD, SERPINA1, SERPINA3, SERPINB3, SERPINB4, SERPINF1, SLC11A2, SOD2, SPARCL1, SPRR1B, SRSF6, STEAP1, THY1, TMEM158, TNFAIP3, TPD52, TSC22D3, TUBB2A, TUSC3, TWIST1, UBE2C, VDAC1, VEGFA, WASF3, XIST,
ZBTB18

Decreased expression (39):
- ABCC3 (ATP binding cassette subfamily C member 3)
- ACTA2 (actin alpha 2, smooth muscle)
- ACTG2 (actin gamma 2, smooth muscle)
- AKR1C3 (aldo-keto reductase family 1 member C3)
- AMIGO2 (adhesion molecule with Ig like domain 2)
- BAZ1A (bromodomain adjacent to zinc finger domain 1A)
- CASP8AP2 (caspase 8 associated protein 2)
- CCNA2 (cyclin A2)
- CDCA4 (cell division cycle associated 4)
- CDK4 (cyclin dependent kinase 4)
- CFAP298 (cilia and flagella associated protein 298)
- DCPH1 (damage control phosphatase 1)
- DDX3Y (DEAD-box helicase 3 Y-linked)
- DLK1 (delta like non-canonical Notch ligand 1)
- HPGD (15-hydroxyprostaglandin dehydrogenase)
- JADE2 (jade family PHD finger 2)
- KRT18 (keratin 18)
- KRT7 (keratin 7)
- LSM6 (LSM6 homolog, U6 small nuclear RNA and mRNA degradation associated)
- MRPL12 (mitochondrial ribosomal protein L12)
- MRPL17 (mitochondrial ribosomal protein L17)
- MYLK (myosin light chain kinase)
- NEDD9 (neural precursor cell expressed, developmentally down-regulated 9)
- NMI (N-myc and STAT interactor)
- PAPOLA (poly(A) polymerase alpha)
- PBX1 (PBX homeobox 1)
- PDGFD (platelet derived growth factor D)
- PHIP (PHIP subunit of CUL4-Ring ligase complex)
- PTP4A1 (protein tyrosine phosphatase 4A1)
- SLC26A2 (solute carrier family 26 member 2)
- SUV39H1 (SUV39H1 histone lysine methyltransferase)
- SYNCRIP (synaptotagmin binding cytoplasmic RNA interacting protein)
- TOP2A (DNA topoisomerase II alpha)
- TPM1 (tropomyosin 1)
- TXNDC9 (thioredoxin domain containing 9)
- TYMS (thymidylate synthetase)
- USP18 (ubiquitin specific peptidase 18)
- XBP1 (X-box binding protein 1)
- ZWINT (ZW10 interacting kinetochore protein)

Gene set: BRD-A60245366_AS-601245_HCC515_24_h_3.33_um
